Set: BRD-K05804044_AZ-628_HEPG2_24_h_1.11_um
Species: Homo sapiens
Database: Harmonizome dataset LINCS L1000 CMAP Signatures of Differentially Expressed Genes for Small Molecules
Set type: small molecule perturbation
Association: gene-small molecule associations by differential expression of gene following small molecule perturbation
Measurement: gene expression by L1000 assay

Increased expression (48):
- ABLIM1 (actin binding LIM protein 1)
- ADIRF (adipogenesis regulatory factor)
- AKR1C3 (aldo-keto reductase family 1 member C3)
- APOB (apolipoprotein B)
- ARHGEF3 (Rho guanine nucleotide exchange factor 3)
- BEX1 (brain expressed X-linked 1)
- BEX3 (brain expressed X-linked 3)
- C1orf115 (chromosome 1 open reading frame 115)
- CEBPA (CCAAT enhancer binding protein alpha)
- CFB (complement factor B)
- CFI (complement factor I)
- CLGN (calmegin)
- CPNE3 (copine 3)
- DPYD (dihydropyrimidine dehydrogenase)
- ENPP2 (ectonucleotide pyrophosphatase/phosphodiesterase 2)
- FBXO7 (F-box protein 7)
- GPRC5B (G protein-coupled receptor class C group 5 member B)
- GUCY1B1 (guanylate cyclase 1 soluble subunit beta 1)
- HLA-C (major histocompatibility complex, class I, C)
- HMGCS1 (3-hydroxy-3-methylglutaryl-CoA synthase 1)
- HMOX1 (heme oxygenase 1)
- ID1 (inhibitor of DNA binding 1)
- ID2 (inhibitor of DNA binding 2)
- IL13RA2 (interleukin 13 receptor subunit alpha 2)
- IRF9 (interferon regulatory factor 9)
- KLK5 (kallikrein related peptidase 5)
- MSLN (mesothelin)
- MTSS1 (MTSS I-BAR domain containing 1)
- MYH10 (myosin heavy chain 10)
- NIPSNAP1 (nipsnap homolog 1)
- NQO2 (N-ribosyldihydronicotinamide:quinone dehydrogenase 2)
- P4HTM (prolyl 4-hydroxylase, transmembrane)
- PDGFC (platelet derived growth factor C)
- PRKACB (protein kinase cAMP-activated catalytic subunit beta)
- SCG2 (secretogranin II)
- SERPINA1 (serpin family A member 1)
- SESN1 (sestrin 1)
- SGCE (sarcoglycan epsilon)
- SOX9 (SRY-box transcription factor 9)
- TES (testin LIM domain protein)
- TF (transferrin)
- TMT1A (thiol methyltransferase 1A)
- TNS3 (tensin 3)
- TSKU (tsukushi, small leucine rich proteoglycan)
- UCHL1 (ubiquitin C-terminal hydrolase L1)
- XIST (X inactive specific transcript)
- ZNF274 (zinc finger protein 274)
- ZSCAN18 (zinc finger and SCAN domain containing 18)

Decreased expression (56):
VCAN, ISG20, COL4A6, ENO1, PFKP, TACSTD2, AREG, SACS, YBX3, CCN2, BASP1, TAGLN, FABP5, TFF3, COL1A1, GRWD1, THBS1, AEBP1, LTF, AQP3, RAD51C, CYP1B1, DDX3Y, FBLN1, MALL,
TNFAIP8, CEMIP2, BAG2, HACD3, IER3, AMIGO2, EREG, PNP, ASPH, CCNA1, CEACAM1, MYO1B, ITGB5, NRN1, COL5A1, EIF1AY, 1060P11.3, NME1, SERPINE2, CCND1, TGFBR2, NETO2, RPS4Y1, GOLT1B, PHKA1,
KDM5D, ERO1A, PHLDA2, CFLAR, TNFRSF21, G0S2
